8-Hydroxyquinoline_SW 1271
Homo sapiens, Harmonizome dataset Tahoe Therapeutics Tahoe 100M Perturbation Atlas

8-Hydroxyquinoline perturbation in SW 1271 cell line (Tahoe Therapeutics)

Set type: drug perturbation
Association: gene-drug perturbation associations by differential expression of gene following drug perturbation
Measurement: gene expression by RNA-seq

Increased expression (100):
IGFBP3, FNDC3B, PLOD2, HILPDA, SLC2A3, GBE1, KCNMA1, IGF2, AKAP13, ITCH, TRIO, SEMA3A, DERA, PYGL, ATXN1, AGAP1, NEDD4, ESYT2, WAC, ZNF609, ERO1A, MAP3K5, TAOK1, LRCH1, ANGPTL4,
CTNNA1, PRKCA, NR3C1, MCTP1, NGLY1, PHF21A, CEMIP2, MACF1, FLNB, CXCL8, FTH1, PHF3, NAP1L1, BABAM2, RERE, FBXL17, ANXA1, MYOF, ZC3HAV1, INSIG2, TBC1D22A, HOOK2, PHLDA1, NAMPT, NDRG1,
BIRC3, MYO9A, TMTC2, RBPJ, PRKAR1A, UBR5, EIF4G3, CFH, TPST1, NBEAL1, SPATS2L, PARD3, DDX60, ZBTB35, SQSTM1, CPNE8, DARS1, FTO, ARHGEF28, ASAP2, IQGAP1, STARD4, SERPINE1, SRPK1, LRRC49,
DTNA, MAML3, ATXN2, ZEB1, FAM13A, CDC42SE2, USP53, EXOC5, INSIG1, MYADM, FN1, COG6, FGD6, ENO1, PCDH7, EPRS1, P4HA1, CDC42BPA, PGM2L1, ATP6V1A, KAT2B, CDK13, SMG1, ATM, RAI1

Decreased expression (100):
- GAPDH (glyceraldehyde-3-phosphate dehydrogenase)
- OSMR (oncostatin M receptor)
- SMYD3 (SET and MYND domain containing 3)
- TOP2A (DNA topoisomerase II alpha)
- HSP90AA1 (heat shock protein 90 alpha family class A member 1)
- HNRNPA2B1 (heterogeneous nuclear ribonucleoprotein A2/B1)
- GOLGA4 (golgin A4)
- LOC112694756 (uncharaterized LOC112694756)
- CRIM1 (cysteine rich transmembrane BMP regulator 1)
- PALM2AKAP2 (PALM2 and AKAP2 fusion)
- MKI67 (marker of proliferation Ki-67)
- TAS2R14 (taste 2 receptor member 14)
- PRRC2C (proline rich coiled-coil 2C)
- ACTG1 (actin gamma 1)
- DYNC1H1 (dynein cytoplasmic 1 heavy chain 1)
- SMURF2 (SMAD specific E3 ubiquitin protein ligase 2)
- NCEH1 (neutral cholesterol ester hydrolase 1)
- TUBB4B (tubulin beta 4B class IVb)
- DIAPH3 (diaphanous related formin 3)
- EXOC6B (exocyst complex component 6B)
- KPNB1 (karyopherin subunit beta 1)
- AKAP12 (A-kinase anchoring protein 12)
- VIM (vimentin)
- TPT1 (tumor protein, translationally-controlled 1)
- AHNAK (AHNAK nucleoprotein)
- RAD21 (RAD21 cohesin complex component)
- CD44 (CD44 molecule (IN blood group))
- RPS6 (ribosomal protein S6)
- ARL6IP1 (ARL6 interacting reticulophagy regulator 1)
- RBM39 (RNA binding motif protein 39)
- EXT1 (exostosin glycosyltransferase 1)
- RPLP1 (ribosomal protein lateral stalk subunit P1)
- ELL2 (elongation factor for RNA polymerase II 2)
- HNRNPH1 (heterogeneous nuclear ribonucleoprotein H1)
- BOD1L1 (biorientation of chromosomes in cell division 1 like 1)
- NEDD4L (NEDD4 like E3 ubiquitin protein ligase)
- CD59 (CD59 molecule (CD59 blood group))
- ASPM (assembly factor for spindle microtubules)
- EIF2S2 (eukaryotic translation initiation factor 2 subunit beta)
- RPS17 (ribosomal protein S17)
- IL6ST (interleukin 6 cytokine family signal transducer)
- PITPNC1 (phosphatidylinositol transfer protein cytoplasmic 1)
- HSPA5 (heat shock protein family A (Hsp70) member 5)
- ABL2 (ABL proto-oncogene 2, non-receptor tyrosine kinase)
- RPL23 (ribosomal protein L23)
- UQCRB (ubiquinol-cytochrome c reductase binding protein)
- RAB33B (RAB33B, member RAS oncogene family)
- SMAD3 (SMAD family member 3)
- RPL36 (ribosomal protein L36)
- RACK1 (receptor for activated C kinase 1)
- TAF1D (TATA-box binding protein associated factor, RNA polymerase I subunit D)
- PHF14 (PHD finger protein 14)
- RPL35 (ribosomal protein L35)
- RPLP2 (ribosomal protein lateral stalk subunit P2)
- EIF5B (eukaryotic translation initiation factor 5B)
- SKP1 (S-phase kinase associated protein 1)
- MSN (moesin)
- YBX3 (Y-box binding protein 3)
- HSP90AB1 (heat shock protein 90 alpha family class B member 1)
- BDP1 (BDP1 general transcription factor IIIB subunit)
- MYH9 (myosin heavy chain 9)
- SPG7 (SPG7 matrix AAA peptidase subunit, paraplegin)
- ANKRD28 (ankyrin repeat domain 28)
- PRKDC (protein kinase, DNA-activated, catalytic subunit)
- CALM2 (calmodulin 2)
- ASXL1 (ASXL transcriptional regulator 1)
- COPB1 (coat protein complex I subunit beta 1)
- ATF7IP (activating transcription factor 7 interacting protein)
- TGFBR2 (transforming growth factor beta receptor 2)
- KIF4A (kinesin family member 4A)
- RPS12 (ribosomal protein S12)
- CEP295 (centrosomal protein 295)
- RPS13 (ribosomal protein S13)
- PSMD5 (proteasome 26S subunit, non-ATPase 5)
- UBB (ubiquitin B)
- CTNND1 (catenin delta 1)
- RPS28 (ribosomal protein S28)
- SRGAP1 (SLIT-ROBO Rho GTPase activating protein 1)
- ZBTB38 (zinc finger and BTB domain containing 38)
- SAMD4A (sterile alpha motif domain containing 4A)
- CENPF (centromere protein F)
- VMP1 (vacuole membrane protein 1)
- VCL (vinculin)
- RPL32 (ribosomal protein L32)
- CSDE1 (cold shock domain containing E1)
- H3-3B (H3.3 histone B)
- RPL11 (ribosomal protein L11)
- WNK1 (WNK lysine deficient protein kinase 1)
- CAB39 (calcium binding protein 39)
- DDX46 (DEAD-box helicase 46)
- NCOA1 (nuclear receptor coactivator 1)
- RSU1 (Ras suppressor protein 1)
- KIF20B (kinesin family member 20B)
- GCC2 (GRIP and coiled-coil domain containing 2)
- KTN1 (kinectin 1)
- BCAR3 (BCAR3 adaptor protein, NSP family member)
- PNRC1 (proline rich nuclear receptor coactivator 1)
- PAN3 (poly(A) specific ribonuclease subunit PAN3)
- MDM4 (MDM4 regulator of p53)
- SLC36A4 (solute carrier family 36 member 4)
